# BRD-K09991945_GSK-3 Inhibitor II_A375_6.0_h_10.0_um

Organism: Homo sapiens
Source: Harmonizome dataset LINCS L1000 CMAP Signatures of Differentially Expressed Genes for Small Molecules
Set type: small molecule perturbation
Association: gene-small molecule associations by differential expression of gene following small molecule perturbation
Measurement: gene expression by L1000 assay

Increased expression (53):
YARS1 DDIT4 ASNS SLC38A1 TPBG IFIT1 AARS1 NUPR1 IGHM JCHAIN GARS1 GRB10 ATF4 HERPUD1 ARHGEF2 SKIC8 CCNA1 THY1 PSAT1 CFD TRIB3 FAR2 WARS1 ISG20 CEBPG
MDK DEPTOR PMAIP1 ACTC1 CBS SHMT2 PENK CHAC1 PCK2 TSC22D3 1060P11.3 PSPH NPTX2 RSL24D1 KLF4 ANK2 BCAT1 APOD XBP1 CALB1 STC2 PPM1H SLC7A11 XPOT PYCR1
PHGDH MARS1 TFF3

Decreased expression (20):
- NPY (neuropeptide Y)
- TKT (transketolase)
- FBXL12 (F-box and leucine rich repeat protein 12)
- SLC5A3 (solute carrier family 5 member 3)
- SLC6A8 (solute carrier family 6 member 8)
- ATP1B1 (ATPase Na+/K+ transporting subunit beta 1)
- CD24 (CD24 molecule)
- MLLT11 (MLLT11 transcription factor 7 cofactor)
- MAGEA3 (MAGE family member A3)
- IRS2 (insulin receptor substrate 2)
- TNFSF10 (TNF superfamily member 10)
- VGLL4 (vestigial like family member 4)
- TACC1 (transforming acidic coiled-coil containing protein 1)
- MMD (monocyte to macrophage differentiation associated)
- LIMS1 (LIM zinc finger domain containing 1)
- DNAJA3 (DnaJ heat shock protein family (Hsp40) member A3)
- MAF (MAF bZIP transcription factor)
- ITGA3 (integrin subunit alpha 3)
- TGM2 (transglutaminase 2)
- HMG20B (high mobility group 20B)
